Set: estradiol DB00783 human GSE46924 sample 2487
Species: Homo sapiens
Database: Enrichr library Drug Perturbations from GEO
Study: GSE46924
Set type: genes differentially expressed after treatment with a drug or compound
Resource: http://www.ncbi.nlm.nih.gov/geo/

Up-regulated or higher (394):
ACAT2, ACOT7, ACYP1, ADRA2A, AGR2, AGR3, ANLN, AREG, ARHGAP11A, ARHGAP36, ARHGEF39, ASF1B, ASPM, ATAD2, AUNIP, AURKA, AURKB, BARD1, BIRC5, BLM, BMP5, BORA, BRCA1, BRCA2, BRIP1,
BUB1, BUB1B, C12orf60, C18orf54, C1orf226, C1QTNF6, C4orf46, C5orf34, C8orf88, C9orf40, CA2, CABYR, CALCR, CAP2, CAV1, CCDC74B, CCN5, CCNA2, CCNB1, CCNE2, CCNF, CCNYL1, CDC20, CDC25A, CDC25C,
CDC45, CDC6, CDC7, CDCA2, CDCA3, CDCA4, CDCA5, CDCA7, CDCA8, CDH26, CDK1, CDKN2C, CDKN3, CDT1, CELSR2, CENPA, CENPE, CENPF, CENPH, CENPI, CENPK, CENPL, CENPM, CENPN, CENPQ,
CENPU, CENPW, CEP128, CEP55, CHAC2, CHEK1, CHEK2, CHRNA5, CIP2A, CKAP2L, CKLF, CKS1B, COL21A1, COL6A3, CPAP, CTNNAL1, CTPS1, CTSD, CUEDC1, CXCL12, CYP24A1, CYP4F11, DBF4, DDIAS, DEPDC1,
DEPDC1-AS1, DEPDC1B, DEPTOR, DHFR, DIRAS2, DLEU2, DLGAP5, DNA2, DOK7, DONSON, DSN1, DTL, DYNLT3, E2F8, EGR3, ELOVL2, EP300-AS1, EPR1, ERCC6L, ERFE, ESPL1, EXO1, EZH2, FABP5, FAM111B,
FANCB, FANCI, FBXO5, FCMR, FEN1, FHL1, FHL2, FIGNL1, FIRRM, FKBP4, FKBP5, FOXC1, FOXM1, FRK, G2E3, GAS2L3, GEM, GEN1, GGH, GINS1, GINS3, GINS4, GLA, GMNN, GPR19,
GPSM2, GPX8, GREB1, GTSE1, H19, H4C3, HASPIN, HAUS1, HAUS7, HAUS8, HELLS, HEY2, HINT3, HJURP, HMMR, HS3ST3A1, HSD17B6, HSPA2, IGFBP4, IGSF1, IL17RB, IL20, IMPA2, INAVA, ISG20,
ITGB3BP, JAK2, KCNK6, KIF11, KIF14, KIF15, KIF18A, KIF18B, KIF20A, KIF23, KIF2C, KIF4A, KLK11, KNL1, KNSTRN, KNTC1, LIG1, LINC01016, LMNB1, LOC100128361, LOC100133660, LOC100288693, LOC100506847, LOC100506935, LOC100506966,
LOC100507307, LOC100510377, LOC81691, LOXL1, LRP8, MAD2L1, MASTL, MCM10, MCM2, MCM3, MCM4, MCM5, MCM6, MCM7, MELK, MGP, MIR924HG, MKI67, MND1, MNS1, MPPED2, MSMB, MTFR2, MYB, MYBL1,
MYBL2, MYO16, NAF1, NCAPD2, NCAPG, NCAPG2, NCAPH, NDC1, NDC80, NECAB1, NEIL3, NEK2, NEMP1, NEURL1B, NOS1AP, NPY1R, NPY5R, NTRK2, NUF2, NUP155, NUSAP1, OIP5, ORC1, ORC6, OVOS2P,
PARPBP, PBK, PCLAF, PCNA, PCOLCE2, PCP4, PDZK1, PGBD1, PGLYRP2, PGR, PHF19, PHLDA1, PIMREG, PKIB, PLK1, PLK4, PMAIP1, PMCH, POLD1, POLE2, POLQ, PRAG1, PRC1, PRIM1, PRSS23,
PRTFDC1, PSMC3IP, PSRC1, PTGES, PTPRG-AS1, PTTG1, RAB31, RACGAP1, RAD51, RAD51AP1, RAD54B, RAD54L, RAI14, RAMP3, RAPGEFL1, RBBP8, RBM24, RBP7, RDM1, RERG, RET, RFC2, RFC3, RFC4, RFC5,
RFWD3, RHNO1, RIBC2, RIPPLY3, RLN2, RNASEH2A, RPL39L, RRM1, RRM2, RUMY4, SACK1D, SASS6, SAXO6, SCLT1, SDC2, SERPINA1, SERPINA3, SERPINA5, SFR1, SFXN2, SGK1, SGK3, SGO1, SGO2, SHCBP1,
SKA1, SKA3, SKP2, SLC26A2, SLC29A1, SLC36A4, SLC39A8, SLC7A5, SLF1, SMC2, SMCO4, SMIM13, SMTNL2, SPAG5, SPC24, SPC25, SPDL1, SPIN4, STIL, SUV39H2, SYNPO2, SYTL5, TACC3, TAF5, TCF19,
TENT5C, TEX30, TFF1, TFPI2, TIAM1, TICRR, TIFA, TIPE1, TIPIN, TK1, TMA16, TMEM164, TMEM64, TMPO-AS1, TMPRSS3, TMSB15A, TOP2A, TPD52L1, TPX2, TRAIP, TRIP13, TSPAN5, TTK, TUBB, TUBB2A,
TUBB3, TUBB4B, TUBB6, TUBG1, TYMS, UBE2C, UBE2S, UBE2T, UHRF1, VRK1, VXN, WDHD1, WDR76, WFS1, XK, ZNF165, ZNF367, ZNF850, ZWILCH

Down-regulated or lower (206):
ABCC5, ABCG1, ACAD11, ACKR3, AHRR, ANKRD30A, APOD, ARHGAP18, ARHGEF37, ARL15, ASB9, ATOSA, ATP2B1-AS1, ATP6V0A4, ATP9A, B3GNT5, BCAR3, BIK, BLNK, BMF, BST2, BTG2, CA5B, CALCOCO1, CAMK1D,
CAMK2N1, CCDC146, CCDC83, CCNG2, CD55, CDH3, CDK6, CFAP206, CLEC2D, CLHC1, CMPK2, COL28A1, CORO2A, COX19, CPNE4, CREB3L4, CREBRF, CRISP3, CSTA, CYFIP2, CYTOR, DCAF4, DDIT4, DDX60, DRD1,
DUSP2, EFEMP1, EFHD1, EFNA1, EGR1, ELF5, ENC1, EPB41L4A-AS1, EPB41L5, ERBB4, ERC2, FAM107B, FAM110C, FGF13, FTX, GDPD3, GHR, GOLGA8B, GOLT1A, GPER1, GPR160, GRB14, GRHL3, GSAP, H2AC19,
H2AC6, H2BC21, H2BC8, HCAR3, HILPDA, ID1, ID2B, ID3, IFI44, IFI44L, IFI6, IFIT1, IGDCC3, IL1R1, IRF9, ITGB6, ITPR1-DT, JUNB, JUP, KDM5B, KIF28P, KLHL24, KRT80, L1CAM, LHFPL2,
LIMA1, LOC100131564, LOC100286909, LOC100288911, LOC100505614, LOC100506979, LOC101926996, LOC101927359, LOC283588, LOC284379, LOC653602, LYN, MATN2, MB, MID2, MIR21, MKNK2, MME, MMP16, MX1, MXD4, MYO1B, N4BP3, NBEA, NDP,
NQO1, NTN4, NUAK1, NVL, OAS1, OSCP1, OXTR, PAQR5, PCSK2, PELI2, PIK3R3, PLCB4, PLGLA, PLGLB1, PLK2, PMP22, PNRC1, PPL, PRICKLE1, PRR5-ARHGAP8, PRSS8, PSCA, PSD3, RAB26, RAB27B,
RASA4, RASD1, RETREG1, RFX5, RILPL2, RIN2, RND3, RNF43, RPRM, RSRP1, RUNDC3B, RWDD2A, S100A14, S100A16, SALL4, SELENOP, SEMA4C, SERHL, SGCG, SHFL, SLC12A5, SLC26A11, SLIT2, SNAI2, SNHG8,
SOX9, SRPX, ST3GAL5, ST8SIA4, STON1, SYT17, SYTL2, TCF7L1, TFPI, THBS3, TIMP3, TMC4, TNFRSF11B, TNS3, TRERF1, TSPAN31, TSPYL2, UBE2QL1, UGT1A10, VMP1, VPS37A, WNT2B, YBEY, YPEL3, YPEL5,
ZG16B, ZNF467, ZNF641, ZNF750, ZNF804A, ZNF862
